Mouse kidney 6 months vs 14 months GSE15129 aging:319
Mus musculus, Enrichr library Aging Perturbations from GEO

Study: GSE15129
Set type: genes differentially expressed between older and younger samples
Resource: http://www.ncbi.nlm.nih.gov/geo/

Up-regulated or higher (284):
1200015M12Rik, 1200016E24RIK, 3930401B19Rik, Actb, Actr3, Adh1, Adipoq, Akr1b1, Akr1b7, Akr1cl, Aldoa, Angptl4, Apoe, Arhgdib, Arpc2, Atp1a1, Atp5pd, Atp6v0c, AW112010, AY036118, B2m, BC094435, Btg1, C3, Ca3,
Calm1, Calr, Camk2n1, Cat, Ccl19, Ccl5, Ccl8, Ccn2, Ccnd1, Ccni, Ccnl1, Cd24a, Cd52, Cd74, Cdh1, Cfd, Cfl1, Chga, Chgb, Ckb, Clcn3, Coro1a, Crim1, Crip1, Csde1,
Csf1r, Ctnna1, Ctss, Cxcl13, Cyp11b1, Cyp21a1, Cyp2e1, Cyp2f2, Cyp4a14, Ddx17, E430024C06RIK, Eef1a1, Eef1b2, Eif3f, Eif5, Elovl5, Ero1a, F2r, Fabp4, Fdx1, Fzd4, G6pc1, Gclm, Gimap4, Gk,
Glul, Gm10268, Gm10269, Gm12191, Gm13363, Gm13430, Gm16409, GM19558, Gm19579, GM20253, Gm3150, GM3601, Gm5526, Gm5805, Gm6788, Gpi1, Gramd1b, Grn, Gsn, H2-Aa, H2-Eb1, H2-T23, H2ac23, H3f5, Hdc,
Hectd1, Higd1c, Hmgn1, Hnrnpk, Hnrnpu, Hnrnpul1, Hsd3b1, Hsp90ab1, Hsp90b1, Hspa8, Ifi27l2a, Ifi30, Ifitm3, Igha, Ighg, Ighg1, Ighm, Igkv12-46, Igkv6-23, Igkv8-30, Iglc2, Iglc3, Iigp1, Il2rg, Itgb8,
Itm2b, Jchain, Klf9, Laptm4b, Lgals1, LOC100048552, LOC100503721, LOC630855, Ly6d, Ly6e, Ly86, Lyz1, Lyz2, Malat1, Mbnl1, Mcl1, Mdh2, Mela, Mfge8, Mknk2, Morf4l1-ps1, Mpeg1, Mpv17l, Ms4a1, Mzb1,
Napsa, Nceh1, Ndrg1, Ndufa1, Ndufa2, Ndufs2, Neat1, Nfkbia, Npm1, Npy, Sf1, Nsfl1c, Oaz1, P4hb, Pabpc1, Pcbp2, Pcnp, Pcolce, Pdk4, Pkm, Plac8, Plpp3, Plscr2, Ppib, Ppp2r1a,
Psmb9, Psme2, Ptges3, Ptma, Ptp4a2, Ptpn1, Ptprc, Ptprf, Tns1, Rack1, Retn, Rexo2, Rgs2, Rheb, Rhob, Romo1, Rpl11, Rpl12, Rpl13, Rpl13a, Rpl14, Rpl17-ps9, Rpl18, Rpl19, Rpl23,
Rpl26, Rpl27, Rpl27a, Rpl28, Rpl3, Rpl31-ps12, Rpl34, Rpl35, Rpl35a, Rpl36, Rpl36a, Rpl37a, Rpl37rt, Rpl38, Rpl39, Rpl7, Rpl9, Rplp2, Rps10, Rps11, Rps13, Rps15, Rps16-ps2, Rps18, Rps18-ps6,
Rps20, Rps24, Rps25, Rps27a, Rps27rt, Rps28, Rps29, Rps3a1, Rps6-ps4, Rps8, Rpsa, S100a11, Scarb1, Scg2, Serpina1a, Serpina3g, Set, Sgk1, Shisa5, Slc12a1, Slc27a2, Slc5a3, Slc60a2-ps1, Slc6a18, Slc6a6,
Slc7a12, Snrpe, Sparc, Srgn, Srrm2, Star, Sult1d1, Tgtp1, Tle5, Tma7, Tmbim6, Tmem123, Tmem176a, Tmsb10, Tmsb4x, Tomm6, Lcp1, Tpm4, Tpt1, Tsc22d1, Tuba1b, Tubb5, Ubc, Ubl3, Umod,
Vcp, Vim, Wnk1, Wnk4, Xist, Ywhab, Ywhae, Zfp36l1, Zfp503

Down-regulated or lower (316):
Nop10, Hsd3b4, 0610005C13Rik, Hbb-b1, Ndufb9, Aqp1, Actg1, Chchd2, Pdha1, Dbp, Ldhb, Cd81, Plekhb2, Tmem176b, Mpc1, Gas2, Sdhb, Khk, Slc25a10, Slc17a3, Atp5f1c, Cdh16, Gm12481, Bsg, Ca2,
RAB1, Egf, Akr1c21, Ndufc2, Cubn, Cyp4b1, Nme2, Gjb2, Cryz, Me1, Psmb7, BC031181, Slc6a20b, Pecr, Cyb5a, Cox6c, Glud1, Sdhd, Hpd, Qdpr, Slc13a1, Gpx1, Dad1, Aldob, Ugt1a10,
Alpl, Ctsl, Vkorc1, Atp6v1a, Lactb2, Atp5f1b, Lamp2, Slc22a29, Ttr, Scp2, Slc3a2, Eif5a, Uqcrh, Rps7, Echs1, Cox7c, Aadat, Gng12, Atp5mj, Dnase1, Degs1, Ass1, Cldn2, Ppa2, Acaa2,
Swi5, Ppia, Aass, Acy3, Tmem52b, Fxyd2, Npl, Atp5mc3, Kcnj16, Bckdha, Slc7a7, Enpp5, Pdzk1ip1, Ech1, Tkt, Eif4a2, Med28, Akr1a1, Cox6a1, Inmt, Uqcrc1, Micos13, Atp5f1a, Ftl1, Etfa,
Lrrc19, Errfi1, Ddt, Igfbp3, Ftl2-ps, Ethe1, Cbr1, Aspa, Atp5mc1, Timp3, Mfsd1, Gsta2, Dcaf11, Pgk1, Grhpr, Tmem174, Phyh, Lap3, Slc2a5, Sgk2, Slc67a1, Uqcrfs1, Dnajc12, Gsta1, L2hgdh,
Fbp1, Lyplal1, Snx7, Msra, Mgst3, Oat, Cda, Hoxb5os, Gatm, Slc3a1, Psmd8, Eci3, Rpl8, Atp5f1d, Rab18, Gcsh, Acy1, Cks2, Sult1c2, Pipox, Acaa1a, Mdk, Prdx5, Gpx3, Higd2a,
Ttc36, Tcn2, Stard10, Mrpl12, Pth1r, Klk1, Dhrs4, Arl3, Abhd1, Fmo1, Acsm2, Ggt1, Pnp, Cldn10, Ascc1, Bdh1, Hacl1, Msrb1, Idh1, Gabarapl1, Slc2a2, F13b, Ugt3a2, Mrps34, Atraid,
Atp5mc2, Timm17a, Spp2, Comt, Rpl41, Slc5a2, Coxfa4, Oaz1-ps, Scd1, Apeh, Srsf5, Acsm1, Slc25a3, Snx17, Pepd, Apom, Smpdl3a, Kl, Hspd1, Acat2, LOC100504952, Fth1, Gapdh, Cmbl, Vdac1,
Rnase4, Lrp2, Pdzk1, Gpx4, Mdh1, Aldh4a1, Acads, Miox, Asl, Pgrmc1, Zmpste24, Mrpl42, Acad11, Gm10221, Kap, Ehhadh, Nat8f1, Hadh, Cox4i1, Dcxr, BC089597, Tmem106a, Apoo, Cox8a, Ubb-ps,
Slc25a5, Cth, Gatd3a, Uqcr10, Mlf2, Psap, Slc22a8, Fah, Gstz1, Acaa1b, Ndufa13, Akr1c12, Ugt2b38, Ndufs1, Klk1b9, Ndufs7, Ghitm, Aadac, H2bc22, Cideb, Coa3, Acadm, Cisd1, Xpnpep1, Cyc1,
Cyp2d26, Defb1, Gabarap, Tmbim4, Cela1, Slc22a1, Ugp2, Atp5mk, H2bc4, Folr1, Acot13, Bdh2, Gstt1, Ldha, Pah, Pter, Rab5if, Pccb, Them7, Ndufa8, Atp5f1e, Got1, Tuba4a, Dab2, Cyba,
Nox4, Akr7a5, Tinag, Spink1, Atp5pf, Dbi, Slc25a11, Pcbd1, Acat1, Hebp1, Slc22a5, Selenbp1, Sdha, Gm16374, Gm8225, Skp1, Galnt11, Cndp2, Gc, Abcg2, Lgmn, Slc37a4, Keg1, Hgd, Enpep,
Slc34a1, Slc6a19, Glyat, Pdia3, Polr2m, Slc7a9, Slc22a22, Gm4076, Cyp2j5, Fbln5, Txn1, Slc4a4, Laptm4a, S100g, Ctnnb1, Gstt2
